Organism: Homo sapiens
Source: Enrichr library Sciplex Drug Perturbation Signatures 2025
Set type: genes differentially expressed after treatment with a drug or compound
Resource: https://jaspar.elixir.no/

Up-regulated or higher (498):
ABCA12, ABCA5, ABCC5, ABHD17B, ABLIM1, ACADVL, ADAMTS19, ADCY1, ADGRG6, ADGRV1, ADRM1, AEBP2, AFF1, AGR2, AK8, AKAP9, AKIRIN1, AKR1C2, AKT1, ALCAM, AMZ1, ANK3, ANKRD50, ANXA2, AOPEP,
AP1S3, APBB2, APOD, AREG, ARHGAP18, ARHGAP24, ARID2, ARID5B, ARL3, ARL6IP5, ATF7IP, ATG5, ATP11B, ATP1A4, ATP1B1, ATP5F1E, ATP8A2, ATP8B1, ATRNL1, ATRX, ATXN1, B2M, B4GALT1, BASP1, BCAS3,
BCAS4, BFAR, BICDL1, BOD1L1, BPTF, BRF1, BRWD1, CAB39, CAB39L, CABIN1, CASKIN2, CCDC125, CCDC83, CCNI, CCSER1, CD24, CDC123, CDIPT, CDK19, CDKAL1, CDKN1B, CDV3, CDYL, CEACAM6, CEMIP2,
CEP128, CFDP1, CIZ1, CLCN3, CLU, COBLL1, COL12A1, COPB2, COX5B, COX6A1, COX6C, CPEB2, CPSF6, CRABP2, CREB1, CRY2, CRYBG1, CSDE1, CTSD, CUL1, CYP1B1, DAAM1, DCAF10, DCAF5, DCDC2,
DDAH1, DDX5, DECR1, DENND4C, DEPTOR, DIAPH1, DLC1, DNAJC1, DNAJC13, DNAJC8, DNMBP, DSCAM, DSPP, DST, DTNA, DUSP4, DUSP5, EEF2, EEIG1, EIF2AK1, EIF2AK2, EIF2B1, EIF3I, EIF4G3, ELOVL2,
EMSY, EP300, ERBB4, ERC2, ERGIC3, ERLEC1, ERV3-1, ESR1, EVL, EXOC4, FAM120A, FDPS, FHIP1A, FHIT, FLII, FLNA, FN1, FUT8, GAN, GAPVD1, GAS2L3, GATA3, GFRA1, GIGYF2, GIPC1,
GLUL, GNA14, GNAS, GNPTAB, GNS, GOLGA4, GORASP2, GPAA1, GPATCH2, GPC6, GPRC5A, GREB1, GRHL2, GSTM3, GULP1, GUSB, H2AC6, H2AJ, H2BC5, H4C8, HBS1L, HCFC1, HDLBP, HECTD1, HECW2,
HERC4, HIF1A, HIPK2, HMCN1, HOOK2, HS6ST3, HSD17B4, HSH2D, HYCC2, IDH2, IER3, IGFBP5, IKZF2, IMMT, INPP4B, IPO7, IRS1, ISOC1, ITCH, ITPKC, ITPRID2, JADE2, JAK1, JUN, KANSL1,
KANSL1L, KAT6B, KDELR1, KDM5B, KDM7A, KIAA0825, KLF6, KLHDC10, KLHL24, KPNA3, KRT18, KRT19, KRT8, KTN1, KYNU, LATS2, LGR4, LHPP, LMBR1, LNX1, LRBA, LRGUK, LRP1B, LURAP1L, LYPD6B,
MACROD2, MAL2, MALRD1, MAN1A2, MAP3K1, MAPKAP1, MARCHF1, MARK3, MAST4, MAX, MBD5, MBOAT1, MDK, MED13, MED27, MEGF9, MEIS1, METRNL, MIDEAS, MIER1, MKNK1, MLLT3, MNAT1, MPG, MPP2,
MRM2, MTG2, MTUS1, MVD, MYB, MYH14, MYL12B, MYL6, MYO1B, MYOF, N4BP2L2, N4BP3, NAALADL2, NADK, NALF1, NARS1, NBEA, NCAM2, NCKAP5, NCOA4, NDRG3, NEBL, NECAB1, NEDD1, NEDD9,
NFIB, NIPBL, NIPSNAP1, NOS1AP, NPC1, NR2F2, NR3C1, NRCAM, NRDC, NRIP1, NT5C2, NUBPL, NUCB1, NXNL2, OCIAD2, OS9, PABPC1, PACS1, PARD6B, PARP9, PBX3, PCDH7, PCDHB16, PCF11, PCNX1,
PDCD4, PDE8A, PDHX, PEAK1, PEBP1, PERP, PGM2L1, PHACTR2, PIGU, PJA2, PKIB, PKP4, PLD3, PLEKHG2, PLIN3, PLK2, PLXND1, PMEPA1, PMP22, PNKD, POLH, POLR3A, POMT1, PPIL2, PPM1K,
PPP1R12B, PPP2R2A, PPP3CA, PRDX1, PRICKLE1, PRKAR1A, PRKCSH, PRKN, PRLR, PSME1, PSMF1, PTGES2, PTMA, PTOV1, PTPN13, QPRT, RAB11FIP1, RAB29, RABEPK, RABGAP1, RAD51B, RARG, RASGRP1, RASSF8, RC3H1,
RDX, RERE, RERG, REXO4, RGS17, RHOBTB3, RMDN1, RMND1, RNF181, RNF213, ROCK2, RPS6KA3, RRBP1, RREB1, RSRC1, RSRC2, RTN4, RUNX1, S100A10, SACK1B, SAMTOR, SASH1, SBF2, SCAF11, SCD,
SCFD2, SCUBE2, SEC24B, SECISBP2, SENP1, SETD3, SFTPA2, SFXN2, SGPP1, SH3GL1, SKP1, SLC12A2, SLC19A2, SLC24A3, SLC25A24, SLC25A25, SLC38A1, SLC38A2, SLC39A6, SLC6A14, SLC7A6, SLC9A2, SMIM14, SMYD3, SNAPC3,
SNX14, SOD2, SOS1, SOX4, SPOPL, SPPL3, SPTSSB, SQSTM1, SREK1, SS18L1, SSNA1, STARD10, STARD13, STARD7, STC2, STK17A, SUCLA2, SUMO2, SUN1, SUPT3H, SUSD6, SYTL4, TAF8, TALDO1, TBC1D9,
TCAF1, TEAD1, TENM3, TENT5A, TET2, TEX14, TFAP2A, TFAP2C, TGFB2, THBS1, THRB, TM9SF2, TM9SF3, TMCC1, TMED8, TMEM131, TMEM135, TMEM165, TMEM41A, TMEM64, TMTC1, TNFRSF11B, TNPO3, TNRC18, TNRC6A,
TOM1L2, TOP6BL, TPM4, TRAFD1, TRIM24, TRNAU1AP, TRPS1, TSC1, TSC22D2, TSPAN14, TSPAN31, TTC39B, TXNIP, TXNRD1, UBA6, UBL3, UBL4A, UBXN4, UGDH, USF2, USP33, VAV3, VEPH1, VMP1, VPS9D1,
WDR26, WDR70, WWOX, WWP1, XBP1, YIPF4, YWHAB, ZBTB21, ZBTB4, ZC3H13, ZC3H7A, ZDHHC17, ZFAND6, ZFHX3, ZHX3, ZMYND8, ZNF217, ZNF516, ZNF518A, ZNF609, ZNF804B, ZNHIT1, ZYG11B

Down-regulated or lower (500):
POLR2A, CREB3L2, SNRPA, PA2G4, SCAI, EIF5AL1, STK24, FLOT1, NF1, ANKFY1, CENPP, FANCI, CCNT1, CA12, ASCC3, GRB2, PIKFYVE, SPIDR, LDLRAD4, EEF1B2, RABGAP1L, ETFA, NAP1L1, TANC2, RPS4X,
SBNO1, EDF1, CYBA, SRGAP2, POU2F1, CADM1, BMP7, SLC31A1, NPDC1, CENPF, PPM1E, TSEN2, MYO10, ENOSF1, SHISA9, RPL15, CDT1, NUDCD3, RPS25, PRPF8, CST3, SLCO3A1, NPM1, TLK1, AHI1,
MTDH, ARID4A, TAF3, MAP4K5, CPT1A, NFATC3, ADCY9, CALR, MINDY2, LTAP1, LRMDA, MED12L, WWP2, BMPR2, GLG1, RPL32, ATP5F1B, RPS21, EEF2K, EXT1, RPL21, RPS3, MAP3K5, EPHB4, NTMT1,
UBB, ENO1, ABR, ATXN7, PLEC, KIAA1958, ZNRF1, ERBB3, VSIG10, CYP20A1, PPDPF, KDM2B, NSMCE2, INTS2, CELSR2, ACTN4, TMEM164, LLGL2, COX8A, PPM1H, MAP4K3, PITPNC1, TMBIM6, CYB561, PREX1,
MYO1D, AP1G1, ZNF75D, FLOT2, CRTC3, BRI3BP, TBL1X, FAM13B, CASP8AP2, RPL13A, PAN3, ATXN7L1, NUP210, REV3L, EZH2, H2AZ2, TET3, FANCA, SIPA1L3, VCL, KDELR2, TCF25, SLC4A7, ECHDC1, TOP1,
BRCA1, CARMIL1, GOLGB1, RGS6, DENND1A, TIAM1, FRYL, HSPB1, RPL8, PCSK6, DNAAF9, HSP90B1, ZMYM2, RPL30, ESYT1, NFATC2, GNPDA1, SHANK2, CDC73, APPBP2, PRKDC, SH3D19, GTF3C1, SKA2, AGO2,
MRTFA, BTBD9, BCL2L1, CBFA2T3, MAP3K20, URI1, ECE1, DHCR24, ATP2B1, RPL12, DNAJC5, DGKH, PCLO, CSE1L, MACF1, RPS11, GOLGA2, SUPT16H, SMG1, TUBD1, COL4A5, DYRK1A, GDNF, RNASE12, RPL11,
BRD4, RPLP0, YLPM1, ATP5MC2, NFAT5, NCOA3, MCCC2, ATG7, PHB2, PPFIA1, SFXN1, ASAP1, DLG5, GALNT11, HACD3, BIRC6, PPP1CA, BCAS1, PPP1R13B, IMMP2L, LAMA5, XPO4, PITPNB, SPTLC2, ZNF33B,
TUBB, TCF12, MZT2B, CD59, CAMKMT, DNAJB14, NRP1, EPB41L5, GTF2IRD1, NPAS3, FOXP1, SPINT2, CCNY, SDK1, TUBA1B, ATP9A, CCND1, RPL18, VPS54, UBE2E2, BABAM2, CLPTM1, MARCHF6, ARID1B, GNA12,
NASP, RNF114, UBE2D2, H3-3B, NCOR2, RNF130, XPO1, USP34, SEMA3C, JARID2, RPS28, CRIP2, PRRC2B, NUP160, ACBD6, ARTN, GNAQ, DIP2C, RPS18, QSER1, MMS22L, ZNF83, ASH1L, RPSA, EIF4G1,
SAP130, RPS15, MROH1, TPM3, EPHA6, COG5, WWC1, RPS5, RLF, CYFIP1, LDLR, RPL28, TUBB4B, RPL38, GINS2, SIDT1, OTUB1, PRKCA, TGOLN2, FBXL17, RPS29, LY6E, SETD5, HIP1, ESRP1,
GSK3B, SQLE, PUS7, PIEZO1, SLC35E1, TPT1, ANKRD11, ZSWIM5, PIK3R1, ZFP64, SNX5, RNASE3, TRPM7, AKAP13, TERF2IP, NOP58, MKI67, ERBIN, LDLRAD3, PTRH2, NT5C3A, SULF2, ITGB5, ANP32B, FAU,
TTC19, AMBRA1, SMAD3, SMIM44, SCMH1, PTGES3, PRPF6, CELF1, RNF216, SYNE2, ACACA, RAD51C, NDUFAF6, UNK, LRP5, SET, UBE2D3, TRAPPC9, METTL16, CHD4, SCYL2, TATDN1, SYTL2, IGF1R, ABAT,
FAM168A, TRIM33, GOLPH3L, SND1, MYH9, DDX6, OGA, CLASP1, BCL2L13, DDX42, CHD9, ERGIC1, GATAD2B, DLG1, RPS7, DDX18, UPF2, IFI6, MREG, PDIA6, RPL36, CD151, DDX46, HMGB1, DTNB,
PXDN, ASAP2, SERINC5, SVIL, HEATR6, NHP2, CAMK1D, GAPDH, ATMIN, RPL18A, ZNF146, USP48, RANBP17, CHEK2, IQANK1, R3HDM1, CDK13, RPS6, APRT, AHCYL2, ZNF638, ADCY8, ARID4B, ITGB4, PIK3CB,
BCL7A, TAPBP, RPL37A, ATAD2, CSNK1A1, WIPF1, FBXL18, NEO1, CMIP, FXYD3, ELP2, PTPRA, PPP6R3, SERPINA2, HNRNPA2B1, ORC4, GPHN, LGALS3BP, PARD3, CEP350, PPM1D, KPNB1, HNRNPF, PTPN1, AGAP1,
ANAPC5, GATAD2A, CMSS1, RACK1, XRCC5, NCAPG2, EPB41L1, TAOK3, RPS14, MBNL1, PRKAR1B, USP37, MECP2, SMARCD2, SMURF1, PRKD2, ASF1B, DNM2, PRIM2, RPL7A, RPS17, ATP11C, ELAPOR1, MDN1, RPLP1,
TLK2, RPRD1A, CKAP5, RPS27, RFX7, ZNF791, TFF1, NSD2, UBTF, HLCS, HIVEP3, RPS6KB1, PTK2, FCHSD2, MRPL13, MAPK1IP1L, NOTCH3, CXXC5, ATP6AP1, MRTFB, KDM2A, PACSIN2, PIK3C2B, RALY, TMEM178B,
TMEM120B, IFI27, TRAP1, IGBP1, ABHD2, DDX17, DOCK1, SMURF2, HSP90AB1, OXR1, KHDRBS1, LMNA, RAB22A, RNASE1, P3H4, BTBD7, LCOR, EPHA4, AQR, MAP4, RPL14, BRIP1, FGF13, GABPB2, GALNT10,
PRR11, MRPS34, UBC, RPS2, FZR1, SAPCD2, SRSF4, THSD4, ABHD3, ESYT2, GMDS, CUX1, SEPTIN9, PRICKLE2, LATS1, NUP54, OGDH, RPRD2, CCT7, GSE1, MACROD1, MED12, RPS19, GLYR1, RPS23

Gene list: MCF7 CUDC-101 1ΜM 24H
